# HLA-DRB1

Organism: Homo sapiens
Source: Harmonizome dataset LINCS L1000 CMAP CRISPR Knockout Consensus Signatures
Set type: gene perturbation
Association: gene-gene associations by differential expression of gene A following perturbation of gene B
Measurement: gene expression by L1000 assay

major histocompatibility complex, class II, DR beta 1. HLA-DRB1 belongs to the HLA class II beta chain paralogs. The class II molecule is a heterodimer consisting of an alpha (DRA) and a beta chain (DRB), both anchored in the membrane. It plays a central role in the immune system by presenting peptides derived from extracellular proteins. Class II molecules are expressed in antigen presenting cells (APC: B lymphocytes, dendritic cells, macrophages). The beta chain is approximately 26-28 kDa. It is encoded by 6 exons. Exon one encodes the leader peptide; exons 2 and 3 encode the two extracellular domains; exon 4 encodes the transmembrane domain; and exon 5 encodes the cytoplasmic tail. Within the DR molecule the beta chain contains all the polymorphisms specifying the peptide binding specificities. Hundreds of DRB1 alleles have been described and typing for these polymorphisms is routinely done for bone marrow and kidney transplantation. DRB1 is expressed at a level five times higher than its paralogs DRB3, DRB4 and DRB5. DRB1 is present in all individuals. Allelic variants of DRB1 are linked with either none or one of the genes DRB3, DRB4 and DRB5. There are 4 related pseudogenes: DRB2, DRB6, DRB7, DRB8 and DRB9. [provided by RefSeq, Jul 2008] (NCBI Entrez Gene Database, 3123)

Increased expression (250):
ANXA1, IFI27, CXCL8, LTF, FABP4, RARRES1, LCP1, ADIRF, S100P, WDR7, PROM1, ACTA2, FAR2, KRT23, MX1, DAXX, CLIC5, SRGN, IFI6, BHLHE41, CRABP1, LMO2, MT1F, POSTN, CYP1B1,
FABP5, THBS1, IFIT1, MT1X, TEX10, MLF1, LXN, HERPUD1, MYBPC1, CHRDL1, ISG15, CCN2, COX7A1, ATF3, ISG20, CYP4B1, TNNT1, SCGB2A1, CRABP2, MT1H, MT1HL1, TPPP3, CXCL12, EGR3, MNAT1,
LCN2, RGCC, ZFPM2, S100A8, PADI2, HSPA1A, MT1E, MDK, CSTA, CLDN10, EGR2, MFAP3L, FXYD3, DCN, PTPRN2, TRPS1, HERC6, DOK5, PEG3, TPBG, SLC26A2, GPX7, MDFIC, SFRP4, SAT1,
IFI44, S100A9, BTG3, THBS2, AZIN1, PDCD4, DDX11, AKAP12, GALNT6, IL17RB, ECM2, SCAND1, RAPGEF5, MYO1C, GRB7, LY75, MUC16, ARID4A, SP100, ZNF423, HOMER1, TXNL1, MMP9, CFAP20, CLDN5,
MT1G, MT1M, PLEKHF2, ZNF706, IFITM1, EVI2A, SATB2, PITX3, AKAP8, ICAM2, CD52, ANXA2P2, NXT2, ABCA8, BAMBI, C1orf54, HS2ST1, CXCL2, COL3A1, TMEM100, KLK6, PDE4B, KRT19, SLN, MEF2C,
SLC1A1, TSPAN1, CA2, CLDN8, LGALS3, GAS1, MSLN, PHYH, IFIT3, MB, LAMP3, NME5, CAMP, LYZ, RRAGD, PYROXD1, TXN, MRPL19, HAT1, CDH5, GPM6B, CYBA, RELN, DLK1, PALMD,
INHBA, MAB21L2, HERC5, ELF1, LY96, IDH2, COX5B, TM4SF1, NT5E, MYB, CHMP1B, ARMCX1, SLPI, TSPAN8, PDP1, MX2, MT2A, RCAN1, OAS1, PIP5K1B, TSPO, KLF10, GABRP, DUSP11, FZD6,
HBEGF, PDGFRL, SLC39A8, KLF6, LMCD1, ARHGEF3, FRZB, GRAMD1C, KLK8, NEBL, OLFML3, DCTPP1, OPTN, MSH2, PKP2, SH3BGR, S100A7, GOLT1B, TACSTD2, DHRS2, MUC5B, HEY1, MFAP5, HIGD1A, COL14A1,
OSBPL1A, PCSK1N, S100A14, PENK, SRPX, EIF2S3, LZTFL1, ANO10, SLC22A4, RFK, PIP, ZNF652, IER3IP1, NLGN4X, MSMB, PUDP, CYRIA, F2RL1, MPO, TMC5, TEK, QPRT, IFI44L, CLDN7, ANK2,
IQCK, ESR1, CLDN3, MAP2K6, DDX60, SSPN, PLCG2, SSR3, CYB5R2, MME, NQO1, CA4, ANXA2, MGP, CLEC11A, SYBU, SLC26A3, SCRG1, TBC1D15, TFF3, IL1R1, CEP15, MRPL13, CRYAB, SNAPC1

Decreased expression (248):
RPS4Y1 KDM5D RRAGA DNAJA3 AUTS2 EIF1AY SLC6A8 CXCL9 RBPMS IGFBP1 MAP7 SLC3A1 GPX3 GNAS TXNIP IDO1 ENO2 MTCL1 APOA2 FIS1 RXRA GANAB AKR1B10 CCDC86 FXYD2
LDOC1 CALD1 NUCB1 TBL1X ACP3 TLN1 TTC3 HNRNPH3 ALDH3A2 NVL TLK2 COL4A5 CNPY3 ACTB SMARCA1 KANK2 COL4A2 TPSAB1 FBXO11 ALDH2 GZMK HPN AXL P4HB BHMT2
COL4A6 RERE LEF1 GZMA IGFBP5 WWC3 PKD1P1 USP9Y TSPAN4 CAPZB FGG CHAC1 APMAP DEGS1 DENND2B ALDH8A1 INPP5A TGFBI DUOX2 PAFAH1B1 MBL2 TNC SLCO1B3 HMGCS1 NBPF10
UTRN ADIPOR2 PON3 DDX3Y OS9 NAV2 AP3D1 NKG7 NOTCH2 HYOU1 ACO1 RBPJ COL9A2 TGFB1 ANKS1B ARID1A AKR1B1 HMG20B MICAL1 CITED2 SLCO4A1 ACADVL RNF167 HP PGGHG
PLOD2 SUN1 CA9 CDC42BPB PLAAT3 FGL2 APOC3 PRF1 RRBP1 GPR18 EPB41L2 SPEN GALNT2 KLRK1 TRIB2 SKIC2 ABCC3 GDI1 KIF1B COL6A2 SLC39A14 GNLY TAF15 TKTL1 PACSIN2
MET CST7 TMEM176B PRKCSH DENND5A ACTN4 ALB CPS1 CROCCP2 P3H2 NOTCH2NLA SLC2A1 CBS DCT RNF130 AHSG GCLC DENND4B MAN2A1 TTTY15 ISL1 WARS1 AKT1 RHOB SERPIND1
STX16 CDA MTMR1 TNS3 DVL1 CDK11A PMEL PLXNB2 FASN SORD MPRIP NUMA1 GLS CXCL10 IPO9 ANP32A LPCAT1 FCMR KCNMB1 ZNF146 SERPING1 ADCY1 EIF2AK2 CD1E CD8A
SNX7 AP2M1 EXOC7 GABBR1 CD2 CCNL2 PNPLA6 GZMH IGFBP4 FOXE1 FOXM1 PFKL NPIPA1 MINK1 WDR6 MAOA KCNK3 SH3BGRL PRKCA MGRN1 APOA1 LGALS3BP RBCK1 NKX3-1 SSBP2
KIF20A BCHE LGR4 QSOX1 ABCC4 APOB LAMC1 FARP1 MAP3K5 MEA1 GZMB ANXA10 SNHG14 MACF1 FGFR3 TAX1BP3 PFN1 L1CAM SRRM2 NR1H4 COPS7A EEF2 BEX1 FAM30A CBX6
IGLL1 DHFR CST2 CDK5RAP3 MYBL1 SEMA4D TUG1 ASGR2 SOCS1 NPTN ADARB1 TRAF5 ECHDC2 CD1D AHCYL1 PKD2 BHMT UBR4 NEAT1 LUC7L3 SERPINE2 ITGA3 PXN

Link: https://ncbi.nlm.nih.gov/gene/3123
